Organism: Homo sapiens
Source: DSigDB
Evidence: expression signature from Connectivity Map microarrays

Down in HL60 cells (6):
ATP6V1A, MLLT10, LRIG2, SLC2A5, CCNE2, SMARCA2

Up in HL60 cells (44):
ABO ADAM3A BDNF CCL27 CDKL1 DMP1 EEA1 GAGE1 GAGE12C GAGE12D GAGE12E GAGE12F GAGE12G GAGE12H GAGE12I GAGE12J GAGE2A GAGE2B GAGE2C GAGE2D GAGE2E GAGE3 GAGE4 GAGE5 GAGE6
GAGE7 GAGE8 HABP4 IL2 KCND3 NEUROG2 ONECUT2 POLH PTGER3 RPL27A RPL37A RPL38 RPS11 SPATA1 SSX1 TCF3 TEX13A TPT1P8 ZNF440

Down in MCF7 cells (9):
CFDP1, LINC00273, LOC613037, NPIPB11, NPIPB3, NPIPB4, NPIPB5, SSR3, TRMT2B

Up in MCF7 cells (2):
PIP5K1A AP1S1

Down in PC3 cells (5):
- HIRA (histone cell cycle regulator)
- PIP5K1A (phosphatidylinositol-4-phosphate 5-kinase type 1 alpha)
- PPP3R1 (protein phosphatase 3 regulatory subunit B, alpha)
- RAD23B (RAD23 nucleotide excision repair protein B)
- RCC1 (regulator of chromosome condensation 1)

Compound: mevalolactone
